Set: Genes Down-Regulated In Expression In Cerebrum Of 18 Wk R6/1 HD Mice GSE3621
Species: Homo sapiens
Database: Enrichr library HDSigDB Human 2021
Study: GSE3621
Set type: gene signatures collected for Huntington's disease research
Resource: https://www.hdinhd.org/

Genes (310):
SEPTIN5 NECAB2 ZMAT4 SSTR2 GSG1L DNAI1 GPR6 PRKCE ARPP21 GLUL DKKL1 PRKG2 ENC1 LIMD2 LYRM4 R3HDM1 NEUROD6 CPLX3 ADCY5 SLC6A3 IER5 CTXN1 PPP3CA PTPN5 SMOC2
DIO2 CACNB1 TMEM121B SYT17 OTOF LMO4 TRMT6 ASB11 RHOBTB2 GP1BB SYT7 SCN4B GPR83 PHKG1 LAMP5 LPL AGT CCK PLEKHG1 CENPW ADGRB2 IER5L RHBDL3 RSPH10B KCTD1
NNAT CNIH2 CA2 LIN7B DUSP18 LEMD1 CABP1 IQGAP2 KCNB1 DLGAP1 IGFBP4 NPY BAIAP2 FOSL2 TNNC1 KCNJ9 KALRN PCSK2 ANKRD63 SYT6 MYH7 KCNMA1 CHN1 KCTD4 ECEL1
BCL11B NPY2R RERG PSRC1 RILPL1 DAAM1 MEF2C TLE2 SSTR4 MPRIP ALDOC DDIT4L GPR88 CAMK1G AKAP5 DCLK1 RIN1 MYO5B IGFBP5 ADORA2A PDE7B ANKRD33B DLG4 PCP4 SEC14L1
BDNF ARG2 RGS9 SEMA7A KLF10 NECAB3 NAB2 COL6A1 CRACDL CRH PPP1R1B HRH3 PMCHL2 KCNH3 SYNPO OVGP1 EGR3 HSPA1A MAST3 HRK PLXND1 BBLN RGS2 SSBP4 RYR1
CYP46A1 CAPN3 ITPKA IDO1 HTR1A PTGS2 PLXNA2 ALOX12B HS3ST2 PSD ACVR1C QRFPR CA11 CCDC3 RSKR IL33 DDN ARPP19 PMCHL1 PDE1B VIP RAB3C PENK NGEF RGS11
TTC14 CCKBR SLC6A11 DLGAP2 DMKN AK5 SLC6A2 CA12 CAMK2A MOXD1 LINGO1 CDK5R1 RSPH10B2 BHLHE40 CACNA2D3 SLC39A2 INSL5 HOMER1 CATSPERZ PTK2B COL19A1 EXTL1 RGS16 HPCA DNAH1
PAMR1 NPTXR GALNTL6 FBXW7 TNNT1 GRP DGKB PDYN SPAG5 AIFM3 CAMKK2 PDP1 ARHGEF17 PDZD2 ATP2B1 LZTS3 NEDD4L VXN GNG7 WIPF3 SEMA4A RASD2 CRIP2 RAMP3 MATN2
RGS4 SH2D5 PHYHIP TAC3 ARC WFS1 CCNI ABI3BP C1QL2 PMEPA1 RSPO2 NLK ACTN2 DGKZ AVP ELAPOR1 CXCL14 KCNQ5 PRADC1 PLK5 NPPC TAFA1 RASGEF1B ERC2 NOS1AP
SST SYNE1 DRD1 CRYM CPNE7 CACNG3 NETO1 STARD8 CPLX2 NPAS2 SDK2 FAM131A KCNV1 BSN PRKCB SLC1A2 PRKCD TSPAN5 PTHLH INF2 TRPC6 SIPA1L1 DPF1 PDE10A MYL4
MDFIC2 EGR2 NRN1 PRKCG ARHGAP32 RASD1 DOC2A RASGRP1 ETNPPL PITPNM2 SDR39U1 PLPP6 GRM3 PPP1R1A SYNDIG1L CCL25 TYRO3 RGS14 MYH6 OXT KCNIP3 LYPD1 ITIH3 CCN2 MEI1
KCTD16 ADAMTS3 CRHBP NR4A2 RASGRP2 ZMYND8 FANCD2 HSPA1B COCH SPINK8 RXRG PITPNC1 PDLIM7 DUSP14 TACC1 RGS20 EPOP MALAT1 TAMALIN CAMKV RASGRF2 HLF SHANK3 CLMN NWD2
DRD2 KCNIP2 CFAP300 TTYH1 TM6SF2 ETV5 PMCH CPNE9 RASL10A PKP2
